Organism: Homo sapiens
Source: Enrichr library LINCS L1000 Chem Pert
Set type: genes differentially expressed after treatment with a drug or compound
Resource: https://clue.io/

Up-regulated or higher (63):
AASS, ABCA4, ADCY2, ADH5, AKT1, AP2S1, AP3D1, APC2, ARHGAP19, ASRGL1, ATP2B1, BIRC2, BRAP, BTBD3, C11orf71, CA4, CBLL1, CCDC144A, CDC42EP1, CDH3, CDKN2D, CEP72, CEP76, COLGALT2, COX16,
CPD, CRCP, CREB1, CTF1, DCAF11, EIF3M, EIF5B, ERAL1, FAIM, FCGR3B, FOXRED2, GADD45B, GHR, GNRHR, GPR22, GPR65, GRN, GTF2H3, HBS1L, HEMK1, HSD17B11, KDM4A, KRT12, LMO4, MNAT1,
MPC2, NKAPD1, NOSIP, PAX4, PLCE1, PPM1G, PPP1CC, PRCP, RAP1GAP, SMNDC1, TCP11L1, TLCD3A, UBE2C

Down-regulated or lower (26):
DPH5 AMDHD2 CHL1 IGHM TNFRSF4 ITGB4 EGFR MELK PHGDH CNIH1 ZNF862 GFI1B ALDOA EHMT1 GAS2 AHCYL2 CD164 OXCT1 ASB1 HSPH1 ZNF586 RPN1 CASP3 PWP1 GINS3
CCL5

Set: CPC012 A375 6H-BRD-A50388635-10.0
